Organism: Homo sapiens
Source: Enrichr library LINCS L1000 Chem Pert
Set type: genes differentially expressed after treatment with a drug or compound
Resource: https://clue.io/

Up-regulated or higher (43):
MEST BATF CAPRIN1 PKP3 NAXD CACNA1I CAPN1 HNRNPA3 CTRB2 ATP2B1 PPP2R5D CLN8 CAPN9 ESYT1 CCR1 GATA2 APOE DSG2 ATXN2L GRIK1 CEP72 AKT1 CREB1 GNB1L APBA1
ADH5 CDKN2D CLCN7 PPIL2 NOTCH1 ALG12 PLS1 CHRDL1 CLDN8 ATP5MJ JMJD7 ETAA1 ENTREP3 CCDC144A BET1 ASIC2 GNB5 ASCC3

Down-regulated or lower (16):
- TGFBR2 (transforming growth factor beta receptor 2)
- ARL6IP1 (ARL6 interacting reticulophagy regulator 1)
- ALOX12 (arachidonate 12-lipoxygenase, 12S type)
- CD86 (CD86 molecule)
- UBE3B (ubiquitin protein ligase E3B)
- OPLAH (5-oxoprolinase, ATP-hydrolysing)
- SMNDC1 (survival motor neuron domain containing 1)
- EIF4EBP1 (eukaryotic translation initiation factor 4E binding protein 1)
- EFCAB14 (EF-hand calcium binding domain 14)
- CNOT4 (CCR4-NOT transcription complex subunit 4)
- SRC (SRC proto-oncogene, non-receptor tyrosine kinase)
- CASP3 (caspase 3)
- CD8A (CD8 subunit alpha)
- CDC27 (cell division cycle 27)
- TPD52L2 (TPD52 like 2)
- EED (embryonic ectoderm development)

Gene set: CPC019 VCAP 24H-BRD-K73945663-10.0
